# Pioglitazone_A-172

Organism: Homo sapiens
Source: Harmonizome dataset Tahoe Therapeutics Tahoe 100M Perturbation Atlas
Set type: drug perturbation
Association: gene-drug perturbation associations by differential expression of gene following drug perturbation
Measurement: gene expression by RNA-seq

Pioglitazone perturbation in A-172 cell line (Tahoe Therapeutics)

Increased expression (100):
- AKAP12 (A-kinase anchoring protein 12)
- ABCA1 (ATP binding cassette subfamily A member 1)
- SERPINE1 (serpin family E member 1)
- KCNMA1 (potassium calcium-activated channel subfamily M alpha 1)
- FBN1 (fibrillin 1)
- TRIO (trio Rho guanine nucleotide exchange factor)
- DLG1 (discs large MAGUK scaffold protein 1)
- CANX (calnexin)
- SEPTIN9 (septin 9)
- SPTBN1 (spectrin beta, non-erythrocytic 1)
- LOXL2 (lysyl oxidase like 2)
- HSP90B1 (heat shock protein 90 beta family member 1)
- COL1A2 (collagen type I alpha 2 chain)
- APP (amyloid beta precursor protein)
- PDIA3 (protein disulfide isomerase family A member 3)
- CALR (calreticulin)
- MYH9 (myosin heavy chain 9)
- IGFBP3 (insulin like growth factor binding protein 3)
- COL5A1 (collagen type V alpha 1 chain)
- P4HA1 (prolyl 4-hydroxylase subunit alpha 1)
- GOLGA4 (golgin A4)
- LAMC1 (laminin subunit gamma 1)
- CD109 (CD109 molecule)
- HSP90AB1 (heat shock protein 90 alpha family class B member 1)
- ZEB1 (zinc finger E-box binding homeobox 1)
- SPARC (secreted protein acidic and cysteine rich)
- NR3C1 (nuclear receptor subfamily 3 group C member 1)
- SOD2 (superoxide dismutase 2)
- COL5A2 (collagen type V alpha 2 chain)
- COL3A1 (collagen type III alpha 1 chain)
- MYOF (myoferlin)
- AKT3 (AKT serine/threonine kinase 3)
- TM4SF1 (transmembrane 4 L six family member 1)
- YEATS2 (YEATS domain containing 2)
- FNIP1 (folliculin interacting protein 1)
- SLC39A11 (solute carrier family 39 member 11)
- SPTAN1 (spectrin alpha, non-erythrocytic 1)
- AUTS2 (activator of transcription and developmental regulator AUTS2)
- OPTN (optineurin)
- PSD3 (pleckstrin and Sec7 domain containing 3)
- GIGYF2 (GRB10 interacting GYF protein 2)
- SCD (stearoyl-CoA desaturase)
- IGFN1 (immunoglobulin like and fibronectin type III domain containing 1)
- BNIP3L (BCL2 interacting protein 3 like)
- SBF2 (SET binding factor 2)
- HNRNPA2B1 (heterogeneous nuclear ribonucleoprotein A2/B1)
- PPP1R15A (protein phosphatase 1 regulatory subunit 15A)
- AHNAK (AHNAK nucleoprotein)
- ESYT2 (extended synaptotagmin 2)
- MSN (moesin)
- EZR (ezrin)
- ZMIZ1 (zinc finger MIZ-type containing 1)
- HNRNPU (heterogeneous nuclear ribonucleoprotein U)
- TTC3 (tetratricopeptide repeat domain 3)
- TNIP1 (TNFAIP3 interacting protein 1)
- ARHGEF10 (Rho guanine nucleotide exchange factor 10)
- ITGB1 (integrin subunit beta 1)
- ELL2 (elongation factor for RNA polymerase II 2)
- MTR (5-methyltetrahydrofolate-homocysteine methyltransferase)
- GULP1 (GULP PTB domain containing engulfment adaptor 1)
- ZEB2 (zinc finger E-box binding homeobox 2)
- KMT2E (lysine methyltransferase 2E (inactive))
- KMT2C (lysine methyltransferase 2C)
- EGFR (epidermal growth factor receptor)
- CLIP2 (CAP-Gly domain containing linker protein 2)
- PABPC1 (poly(A) binding protein cytoplasmic 1)
- PJA2 (praja ring finger ubiquitin ligase 2)
- NAV2 (neuron navigator 2)
- ERRFI1 (ERBB receptor feedback inhibitor 1)
- ANKRD36 (ankyrin repeat domain 36)
- KLF7 (KLF transcription factor 7)
- MDM2 (MDM2 proto-oncogene)
- USP9X (ubiquitin specific peptidase 9 X-linked)
- AFDN (afadin, adherens junction formation factor)
- UBXN7 (UBX domain protein 7)
- DST (dystonin)
- FAM107B (family with sequence similarity 107 member B)
- CRIM1 (cysteine rich transmembrane BMP regulator 1)
- PIP5K1A (phosphatidylinositol-4-phosphate 5-kinase type 1 alpha)
- MARCHF6 (membrane associated ring-CH-type finger 6)
- ABCC4 (ATP binding cassette subfamily C member 4 (PEL blood group))
- PFKP (phosphofructokinase, platelet)
- TANC2 (tetratricopeptide repeat, ankyrin repeat and coiled-coil containing 2)
- CEP170 (centrosomal protein 170)
- DIP2C (DIP2 acetate--CoA ligase C (putative))
- MMP12 (matrix metallopeptidase 12)
- GANAB (glucosidase II alpha subunit)
- FAM219A (family with sequence similarity 219 member A)
- APLP2 (amyloid beta precursor like protein 2)
- ITCH (itchy E3 ubiquitin protein ligase)
- COPA (coat protein complex I subunit alpha)
- XPO1 (exportin 1)
- VEGFA (vascular endothelial growth factor A)
- PLEC (plectin)
- PDIA6 (protein disulfide isomerase family A member 6)
- ANXA1 (annexin A1)
- SUPT6H (SPT6 homolog, histone chaperone and transcription elongation factor)
- EIF4G1 (eukaryotic translation initiation factor 4 gamma 1)
- PTK2 (protein tyrosine kinase 2)
- EEF2 (eukaryotic translation elongation factor 2)

Decreased expression (100):
GAPDH, TMSB10, HSPA5, MT2A, VIM, S100A10, UBC, MARCKS, DCBLD2, ACTG1, LOC112694756, POTEF, S100A6, LOX, IFIT3, MT1X, HLA-B, IFITM3, RPL28, TMSB4X, LMNA, S100A4, MAP1B, CSTB, MX2,
RSAD2, RPS27A, HSPB1, VDAC1, RHOBTB3, SAMD9, HLA-C, SP100, RIGI, RPL37A, RPLP1, FTH1, TAX1BP1, ISG15, RPS24, RPS3, RPL36, PTMA, LGALS1, RPL19, RPL34, RPL23, IFI16, SQSTM1, IFITM1,
PKM, NAV1, PARP14, GNAI2, MEIS2, SEC61G, RPL26, SLC38A1, RPS19, STAT1, PFN1, ADAMTS6, RPS11, PPDPF, IFI6, RPS5, LRRFIP1, RPL35A, EIF4G2, MYL12B, SCLT1, S100A11, EXT1, GNB4, MYL12A,
TIMP2, CCND1, ARF1, KCNQ5, FTL, RPL32, MAP4K4, ABL2, IFIH1, DYNLT1, RACK1, OASL, ARL6IP1, ID1, RPS8, RPL35, ADAR, RPL12, GARS1, ARPC2, SAMD9L, EDF1, RNF213, RPLP0, NPR2
